Organism: Rattus norvegicus
Source: Enrichr library DrugMatrix
Set type: genes differentially expressed in rat or human cells and tissues after a compound
Resource: https://ntp.niehs.nih.gov/drugmatrix/

Up-regulated or higher (317):
Tmed2, Samm50, Apoa5, Tm4sf4, Prph, Tat, Faap24, Csad, Npc2, Isca1, Rab11a, Stx18, Dnajc3, Acadvl, Akr1c14, Akr1d1, Banf1, Dnajc15, Kansl1l, Dmgdh, Ldha, Bola1, Ssr3, Mbl1, Cyp2a2,
Uso1, Ddx1, Aox1, Pemt, Os9, LOC120101643, Acsl1, Psmd3, Fkbp1a, Rps10, Sparc, Rps6, Rpl10a, Mpst, Sec22b, Hacl1, Atp5pb, Rps19, Cd74, Rpl32, Gsta3, Scp2, Sdf2l1, Tmem256, Dapk1,
Hspe1, Tmem14c, Tnf, Apoc1, Prdx2, Suclg1, Papss1, Acad8, Cmc1, Nr3c1, Polr2c, Pdia4, Slc25a30, Prdx4, Slc22a18, Serping1, Acly, Bach1, Nrep, Rps15, Smim14, Mgat3, Phb2, Naxe, Pts,
Trir, Serpina3n, Rpl29, Inhbe, Pnp, Tor1a, Tst, Pxmp2, Sds, Comt, Hspa5, Hpn, Rcl1, Mrps25, Ak2, Vkorc1, LOC679725, Tpsb2, Rps20, Sars1, Klc4, Usp2, Abcc6, Glod5, Ubl4a,
Uqcc2, Ldhal1, Kdelr1, Eif2s1, Gldc, Tsku, Dpyd, Ppa1, Hoga1, Adamts1, Ctbs, Hmga2, Adora1, Fmo3, Psmb4, Cept1, Cyb5a, Ammecr1l, Dnase1l3, Bsg, Dio1, Stmn1, Hsd17b12, Crem, Nubp1,
Pdcd2, Slc27a2, Ppp4r3a, Gdi2, Rps11, Hsd17b10, Asgr2, Tprg1l, Lrp11, Isca2, RGD1561181, Pecr, Akr1a1, Ndufb8, Dstn, Cfi, Ciao2a, Map2k5, Pfdn1, Acaa1b, Fasn, Sigmar1, Lcat, Kifc1, Rpl12,
Ninj1, Baat, Gc, Sar1b, Slc39a4, Adra2b, Cyp2c22, Stac3, Tmed10, Dhrs1, Msrb1, Haao, Lrp1, Tars1, Clpx, CES5, Mfsd2a, Nudt4, Csrp1, Pck1, Uox, Arf5, Rpsa, Serpina3m, Tpm4,
Ppp1ca, Serpina11, Psma1, Cope, LOC685548, Gnpnat1, Tmem205, C1qc, Hp, Tbca, Echs1, Fxyd2, Sult1a1, Eef1b2, Slc2a2, Mat1a, Nedd8, Btf3, Txndc12, Hadhb, Slc22a1, Pnrc1, Mrpl53, Gcgr, Hsd17b6,
Mrpl15, Slc22a7, RT1-Da, Cdk1, Numb, Slc46a1, Atp6v0b, Pmvk, Fbp1, Ctss, Pfkfb1, Mst1, Cox7a2l, Aspg, Cycs, Pbld1, Ran, Polg2, Cisd1, Slpi, Scn4a, C18h18orf32, Trap1, Azgp1, Bckdhb,
Tpt1, Ube2v2, Mtor, Glmp, Tacr1, Mrpl28, Ccdc126, Hhex, Nit1, Psmb7, Adi1, Kif2c, Creld2, Arl1, Khk, Cmbl, Sephs2, Vps29, Ebpl, Dmac1, Zfp354a, Rnf8, Pgrmc1, Fgb, Cpb2,
Rps17, Acox2, Col18a1, Grpel1, Ces1c, Gsta2, Npm1, Unc5a, Pth2r, Iah1, Myef2, Mgmt, Erp29, Sumo3, G6pc1, Prodh2, G6pd, Spc24, Emc2, Nptxr, Alb, Cyp3a23-3a1, Rhoa, Ube2b, P4hb,
Abhd14b, Cyp3a18, Acp3, Cd302, Pgk1, Atp5mc1, Lsr, Canx, Depp1, Cebpa, Manf, Serpind1, Rpl39, Mag, Nlgn2, Capn15, Chrnb3, Tubb4b, Mmp2, Rarres2, Phlda3, Orm1, Spcs3, Tmt1a, Pklr,
Sult1e1, Bola3, Acads, Stat2, Eif4a1, Psmb3, Plrg1, Popdc2, Psmc4, Retsat, Acaa2, Kti12, Sert1, ARD1, C4bpa, Herpud1, Atp5mf

Down-regulated or lower (283):
Psme1, Fmo1, Zfp410, C1h11orf58, Calm2, Cdc50a, Hmgn1, Anpep, Cdc42, Sptbn1, Akr7a3, Esd, Secisbp2l, Lamp1, Gstm1, Cyp51, Emc3, Cxcl12, HSD3B, Cavin3, Cpt1a, Mrps16, Cdip1, Nme2, Lman1,
Suox, Acadl, Gckr, Reep6, Slc8a2, Vps51, Nfib, Fcgrt, Mpp1, Mpc1, Cyp2c11, Apoe, Gamt, Gnmt, Enpp2, Use1, Cops6, Mif, A2m, Mgst1, Cxxc5, RGD1564906, Fbxw5, Lypla2, Tmem176a,
Snw1, Macrod1, Ltap1, Ttn, Kcna2, Tgoln2, Itih4, Mrpl43, Alad, Kdelr2, Psme4, Pgam1, Cops4, Rpl6, Rpl10, Psmd2, Spp2, Fabp1, Gstt3, Ceacam9, Cyp2c6, Cth, Plbd2, Fbxo9, Osgin1,
Cr1l, Fabp7, Carhsp1, Son, Dusp2, Aif1, Nfe2l2, Cp, Pacc1, Arl8b, Chmp5, Adora3, C13h1orf115, Mxd4, Ephx2, SULT1C1, Ghdc, Eef2, Slco2b1, Xylb, RGD1565157, Ddx6, Urod, Fndc3a, F10,
Pgap6, Wbp1l, Shmt2, Vdac3, Abcb11, C2, Gk, G0s2, Plpp3, Wbp2, Upb1, Ndufb10, Eci3, Tsc22d1, Tspan12, Kank1, Gpha2, Perp, Fundc1, Prdx1, Enpp3, Avpr1a, Cuta, Nipsnap1, Ndufa5,
Xpo7, C9, Myo9a, Tln2, Ptcd3, Nipsnap3a, Hsd3b7, Zfp36l1, Rps8, Otc, Dnajb9, Asic3, Pigr, C1qbp, Psmc1, Stt3b, Ndufa3, Itpa, St3gal6, Pccb, Ctsf, Prkd3, Dpm2, Vdac2, Decr1,
Apcs, Hsd17b2, Dhrs3, Rhog, Insig2, Fah, Rbbp7, Msmo1, Slc38a3, Apoa2, Mrps33, Acp2, Barhl1, Shfl, Tsen34, Lypla1, Kynu, Ctbp1, Asgr1, Trappc13, Kctd6, Stard7, Pdia3, Ndufv2, Cul3,
Adtrp, Ap2m1, Gbe1, Bri3, Pabir1, Nt5e, Serpina3c, Furin, Ankrd13c, Fads1, Sypl1, Maob, Cd14, Ephx1, Slc10a1, Cyp1a2, Dusp3, Ttc1, Zfand6, Itih3, Oaf, Rbis, Uba2, Ndufaf8, Mogs,
Ubl3, Idi1, Akr1c3, Jade1, Pon1, Pttg1ip, Ahcy, Ndufb11, Fads2, Arl2bp, Tmed9, Mrfap1, Pon2, Osbpl9, Sub1, Atp5f1a, Immt, Sc5d, Ftcd, Snx5, Pah, Mpnd, Ctsl, C4bpb, Ufsp2,
Adipor2, Acat1, Hao2, Dpys, Aldh3a2, Abi1, Urah, Dgat2, Ugdh, Aldh6a1, Gjb1, H1f0, Ccl6, Copb2, Cideb, Katnbl1, Ddc, Rbp1, Pcbp1, Pgcka1, Rnase4, Psma6, Alcam, Fem1b, Abhd8,
Rnf128, Atp6ap2, RGD1309362, Slk, Acsm2, Vegfa, Txn1, Clcn1, Acss2, Stat3, Atp5mc3, Cdh1, Adh1c, Slc37a4, Glul, Srd5a1, Cyp7a1, Cyp2e1, Vamp4, Ei24, Cdh17, Trappc6a, Plg, Fth1, S100b,
Sod1, Rpl23, Mtarc2, Gclm, Slc7a12, Rrp7a, Serpini2, Ca3

Set: Amantadine-58 mg/kg in Water-Rat-Liver-1d
